Gene set: CPC006 RMUGS 6H-nicardipine hydrochloride-10.0
Species: Homo sapiens
Database: Enrichr library LINCS L1000 Chem Pert
Set type: genes differentially expressed after treatment with a drug or compound
Resource: https://clue.io/

Up-regulated or higher (45):
MTF2, CD7, WASHC3, GTF2H2B, PLS1, AGXT, CCDC144A, L1TD1, AMDHD2, ABHD4, MTCL1, SLC27A3, DBP, ITGA2B, XK, HCRTR2, L1CAM, CNOT3, LAGE3, AKR1C1, BBIP1, NR0B2, PRPF18, CSN1S1, CD4,
CNOT8, CRISP1, APOOL, AAK1, KIF22, CTRB2, LPGAT1, SEC63, APRT, EPB41L1, INTS3, EXOC2, ATP6V0C, AURKA, ABCA6, WASF3, IFI44L, NR0B1, IGFBP1, IFNA2

Down-regulated or lower (39):
AANAT, LARP1, HDGFL3, AAMP, PTPRF, DR1, G6PC2, HNRNPF, PRB1, IL12A, CGREF1, CRYGC, DENR, CYP1A2, DNAJC4, NPAS1, DMP1, RAP2A, PMVK, PTMA, IFNGR1, AP1M2, HNF4A, DTNA, DSCR4,
HAVCR1, TANK, AK2, OR10J1, NUDT7, AFF1, MAP3K4, DPYD, ALDH3A1, ACTL7A, FBXO11, LINC00115, PSMC6, SORBS3
